# Leucine Differentially Gene-Specific Translation GSE99585 1

Organism: Mus musculus
Source: Enrichr library RNAseq Automatic GEO Signatures Mouse
Set type: genes differentially expressed between conditions of a GEO RNA-seq study

Up-regulated or higher (250):
Micos10, Rinl, Polr3c, Rbm8a, Clec1a, Fras1, Zfp454, Mix23, Txn2, Kcnj13, Glul, Gm42818, 9130230L23Rik, Ube2l3, Zfp207, Pspc1, Gm28438, Uqcc6, Atxn10, Tle6, Gm2163, Rpl18a, Wdr83, Gm13423, Gm21988,
Abcd4, Cryab, Osr1, Gm10171, Tagap, Bak1, Hsph1, Lair1, Tlcd1, Zfp410, Spock2, Stau2, Anp32e, Snrpb2, Prcc, Arhgap8, 4930522L14Rik, Yipf5, Thap2, Stk38l, Marveld1, Sulf2, Gm20689, Zfp955b, Upb1,
Nadsyn1, Cd59a, Pa2g4, Ugcg, GM21987, Fam50a, Efcc1, Gm6375, Myoz3, Med29, Ddx18, Tigd4, Eif4a2, Fth1, Mrps10, Ap1s2, Npy1r, Zfp773, Ak4, Mcm8, Lsm7, Tifa, Sync, Acrbp, Taf8,
Znhit6, Gm9333, Lingo3, Sugp1, Sult5a1, Cyp2c23, Rab7, Exosc8, Rab30, Rnf5, Fam204a, Cggbp1, Pakap, Kin, Aqp11, Gm6710, Hmgcs2, Aldh18a1, Scamp3, Gm6967, Ubox5, Lxn, C8g, Rnf121, Pafah2,
Txlna, Gdap2, Shisa2, Kctd3, Usp12, Rpain, Napa, Naa16, Cdadc1, Abca6, Cog1, Fam98a, Srp68, Cdc14a, Gm12174, Rpl32, RP24-447D19.3, Zfp78, Meaf6, Gnaz, En2, Ppp1r10, Zcchc24, Prpf3, Ndrg3,
Epha4, Nop2, Hnrnph3, Rps16-ps2, Tmod1, Cirsr, Ccnd3, Brix1, Zdhhc6, Frmd8, Gm14295, Zfp35, Cbx3, Slc16a2, Rps16, Hsp90ab1, Clcn2, Snai2, Smarcal1, 1700123O20Rik, Il1rap, Cd200r3, Arhgap42, Ccar1, Kbtbd12,
Gm8369, Mnmip1, P2ry10b, Bambi, Haus3, Ahcy, Gtf3c5, Gpkow, Gapdh-ps14, Vcf1, Mc1r, Srprb, Wdr82, Tmem255a, Hjv, Ccdc66, Trp53inp1, Gm10778, Lurap1l, Actr2, Hopx, Ncapd2, Cnot10, Tbrg4, Bloc1s2,
Mmrn1, Arf4, Fam234b, Sulf1, Gstm1, Plekhf1, Tro, Rbm28, Supt20, Rpl21-ps5, Atp6v1h, Sde2, Fam180a, Ncbp2, Ccl21f, Trmt1l, Samd15, Gm6654, Zscan21, Rbm18, Utp4, Zc3h10, Atl1, Gm7589, Gm5776,
Ywhae, Ankrd6, Kcnab1, GM17555, Ap2m1-ps, Gm12693, Tmprss11a, Phospho2, Gng2, Hnrnpa2b1, Nox4, Snx16, Pard6a, Rwdd4a, Gm7336, 6430548M08Rik, Trappc13, Nop56, Egflam, Gm10288, Gm13680, P2ry14, Timm23, Dnaja1, Kcnk2,
Dynll1, Orai1, Gm8355, Igf2bp3, Hprt1, Ptges3, Siae, Ppp1r7, Dnah14, Commd8, Pced1a, Gm18666, Tmem59, Nap1l1, Nfe2l2, Cep95, Mrps6, Arl15, Gm15294, Agfg2, Plxdc2, Atp8a2, Shc4, Gm15429, Gm14322

Down-regulated or lower (250):
Rrad Zfr2 Tmem175 Rps6ka3 H2-K2 Actr3b Gm18848 Slfn5 Ctbp2 Gli3 Rps13 Tspan13 Epha10 Gm5805 Zfp91 AC109138.1 Gm38317 Wdr6 Wiz Pogk F8a Daam1 Pemt Msrb3 Gm10273
Oacyl Gna13 Pfas Khnyn Dynlt1f Gm12622 Hoxc11 Cd93 Pkdcc Ppp1r2-ps3 Accs Slc25a28 Gm5784 Odad4 Abcg1 Fignl2 Bpnt2 Jade1 Gm12267 Slc15a3 Pex5 Trp53i13 Bub1b Samd5 RP23-324B16.4
A1bg Crx Trim33 Adora2a Niban2 Klhdc8b Rtca Smagp Pdgfb Pcsk2 H4c1 Ddx3y Ago1 Elf1 Pex14 Slc26a6 Rabepk Shb Tomm40 Urb1 Lrrc71 Tubg1 Trp53i11 Gm14111 Lrg1
Kcnq1 Fam217b Zfp108 Zbtb22 Gm18609 Fancb Rcc2 2300009A05Rik Gm14760 Wasf3 Amhr2 Gm20696 Rab20 GM10040 Ubc Zfp653 Efcab5 Pim1 Gm7556 Cenpf Tmem132b Gm7889 Mest Ric1 Pxdn
Asb2 Rfc2 Fam168b D5Ertd579e Panx1 H3c1 H1f3 Gm14859 Grk5 Plcd3 Gm28530 Dgke Vapb Slc12a2 Gls H3c15 Wdfy1 Calcr Mob3a Wnt5a Hira Josd2 Prss36 Gm21092 Lef1
Syne1 Tysnd1 Wdr5b Arhgap29 Fkbpl Gm16867 Gm2531 Kif24 Nfkbie Vmac Vrk1 Prune2 Ube2m Gm18422 Kif21a Tbcd Gja4 Lss Fscn2 Rpl23a-ps2 Apoo Rasgrf2 Mterf4 Abl2 Ushbp1
Serhl Ppp1r3f Gm9493 Ano1 4931422A03Rik L1cam Slc4a10 Gm9775 Gm10097 Mcm5 Gm12419 Gm5105 Rnf19b Osbpl8 Zbtb10 Cage1 Myh3 Tubb6 Fsd2 Acsl6 Gbp9 5031439G07Rik Cfap61 Scn2a Tor1a
Prpf19 Eid3 Abtb3 Acrv1 Plscr2 Flna Psd3 Adamts15 Pex1 Carnmt1 Ticrr Sat2 Relb Cyp1a1 Trpm4 Sema3g Rpsa-ps2 Dnaaf9 Dusp2 P4htm Cavin1 Rab11fip5 Hip1r Cyren Cntd1
Grk3 Nrde2 Ier5 Rpl27rt Taf4b Dnmt1 Samd4 Slc2a9 Mgst3 Kif21b Tmco4 Rpusd1 Cdkl3 Afdn Gm13889 Ftl2-ps Kdr Atp10d Gm45015 Ssx2ip Carns1 Gm6560 Gnb4 Psmb9 Clint1
Tspan11 Gm7327 Myh9 Gja5 Synm Ift43 Fam107b Mgst2 Tmem140 H2-Q6 Slc10a3 Serpind1 Gm14585 Fnip2 Mrps23 Rest Tsen34 D830039M14Rik S1pr3 Mef2c Emcn Csf2rb2 H3c7 Miga2 Efr3a

Study: GSE99585
